# BRD-K73155123_-666_HT29_6.0_h_10.0_um

Organism: Homo sapiens
Source: Harmonizome dataset LINCS L1000 CMAP Signatures of Differentially Expressed Genes for Small Molecules
Set type: small molecule perturbation
Association: gene-small molecule associations by differential expression of gene following small molecule perturbation
Measurement: gene expression by L1000 assay

Increased expression (18):
- MAGEA6 (MAGE family member A6)
- GLUL (glutamate-ammonia ligase)
- EFHD1 (EF-hand domain family member D1)
- MAGEA3 (MAGE family member A3)
- IGHD (immunoglobulin heavy constant delta)
- DDX3Y (DEAD-box helicase 3 Y-linked)
- UCP2 (uncoupling protein 2)
- GATM (glycine amidinotransferase)
- RPS4Y1 (ribosomal protein S4 Y-linked 1)
- DDIT4 (DNA damage inducible transcript 4)
- TSPAN5 (tetraspanin 5)
- PEG3 (paternally expressed 3)
- SIK1 (salt inducible kinase 1)
- EIF1AY (eukaryotic translation initiation factor 1A Y-linked)
- TXNIP (thioredoxin interacting protein)
- 1060P11.3
- RHOBTB3 (Rho related BTB domain containing 3)
- CTSZ (cathepsin Z)

Decreased expression (12):
- C2CD5 (C2 calcium dependent domain containing 5)
- FABP5 (fatty acid binding protein 5)
- GABRP (gamma-aminobutyric acid type A receptor subunit pi)
- GRB7 (growth factor receptor bound protein 7)
- HOXA5 (homeobox A5)
- KRT14 (keratin 14)
- KRT17 (keratin 17)
- PACSIN2 (protein kinase C and casein kinase substrate in neurons 2)
- PRG2 (proteoglycan 2, pro eosinophil major basic protein)
- TRAPPC3 (trafficking protein particle complex subunit 3)
- TSPAN4 (tetraspanin 4)
- XPNPEP1 (X-prolyl aminopeptidase 1)
